Silenced gene: KLF16
Species: Homo sapiens
Database: CM4AI KOLF21J CRISPRi Gene Perturbation Atlas, Harmonizome

Up-regulated genes (253):
ACTR3C, ADAM20, ADCK1, ADGRE3, AHCYL1, AK9, AKR1C3, ALG2, ALOX5AP, ANGPT2, ANKRD30A, ANKS4B, ANO6, ANXA8, APLNR, ARHGAP36, ARPP21, ARSI, ASB9, AUH, B3GNT8, BPIFB1, BTBD19, C10orf105, C10orf67,
C11orf42, C12orf71, C17orf113, C1QL2, C2CD4A, C3orf22, CACNA2D1, CAMK2A, CANX, CAPN10, CBX5, CCDC78, CCIN, CD22, CD48, CD72, CDC20B, CDC37L1, CDHR5, CELF3, CFAP97D2, CFB, CFHR3, CHML, CIB4,
CIMIP6, CLDN14, CLDN22, CMTM6, CNTFR, COL10A1, COL17A1, COX6A2, CRTAM, CRYGA, CSNK2A3, CSRP3, CYS1, DDX4, DIRAS1, DLX4, DLX5, DMRT1, DNAAF6, DPP6, DQX1, DYNC1H1, ELFN2, ELMOD3, EMCN,
ENPEP, ERAP2, ERICH3, EXTL3, FAM114A1, FAM167A, FAM187B, FAM216A, FAM3A, FAM9B, FES, FGF7, FIBIN, FMOD, FNDC8, FOXG1, FOXN4, FZD1, G6PC1, GABRR2, GALNT5, GCNT3, GDF10, GGT5, GGT6,
GJA3, GJD4, GLYATL3, GOLGA6C, GPR149, GPR55, GPRIN2, GRIN2C, H1-8, H2BW1, HFE, HIC1, HMX1, HS3ST6, HSD3B2, HSPA6, HTR6, IFI16, IFIT1B, IFITM10, IL1A, IL26, IRX1, ITGB2, KCNA2,
KCNA6, KCNQ4, KRT80, KRTAP5-2, LDB3, LHFPL7, LRRC10B, LRRC14B, LRRC25, LRRN4CL, LRTM2, LYL1, LZTS2, MAGEB17, MC5R, MCM2, MINDY4B, MORN5, MOS, MT1A, MYMK, MYOM3, MYZAP, NACA2, NAT2,
NDRG1, NOP53, NOP56, NOTCH2NLB, NOTO, NPNT, NUDT8, OIT3, OPRL1, OR2AT4, OR3A3, OR6B1, OVOL3, PACSIN2, PAFAH1B2, PARD6B, PAX6, PCDH8, PCDHB8, PCDHGB2, PDE6C, PDF, PGC, PIK3CD, PITPNB,
PIWIL2, POTEI, PPDPFL, PPEF2, PRB4, PRDM7, PRG2, PRH2, PRKACA, PRM1, PRSS33, PRSS55, PSG3, PSMA8, PTGDR, PTH2, RABEP1, RBP1, RLN1, RNASE10, RNLS, ROPN1, RORA, RP1, RXRG,
SBSN, SCGB3A1, SCNN1G, SCPEP1, SCTR, SDR9C7, SERPINB8, SGCA, SHE, SHOX2, SLC25A31, SLC2A2, SLC5A7, SMCO3, SMIM10L2A, SPACA9, SPATA25, SPDEF, SPHK1, SPTBN5, SSTR5, STN1, STX11, SULT1A4, TDRD10,
TEKT1, TEX36, TEX52, TFAP2A, TIGD3, TKTL1, TLR4, TMEM167A, TMEM238L, TMIGD2, TMIGD3, TMPPE, TMPRSS6, TPBGL, TPD52L2, TREH, TREX2, TRIM50, TRPM8, TTC9B, TWIST1, VIL1, VTCN1, VWA3B, VXN,
WNT2, ZNF711, ZPLD1
